Organism: Rattus norvegicus
Source: Enrichr library Aging Perturbations from GEO
Set type: genes differentially expressed between older and younger samples
Resource: http://www.ncbi.nlm.nih.gov/geo/

Up-regulated or higher (345):
A2m, Aadat, Acer2, Acsbg1, Adamts1, Adgre1, Aebp1, Agt, Aif1, Akap3, Alb, Amigo2, Andpro, Ankrd34b, Anp32a, Anxa4, Anxa5, Aox1, Apoc1, Arfgef2, Arhgap15, Arhgap32, Arhgap42, Armc7, Arpc1b,
Nat8f3, B2m, Bcas1, Bcl6, Bhlhe41, Blnk, C1qa, C1qb, C1qc, C1r, C1s, C3, C4a, Capg, Cav2, Cbx5, Ccdc34, Ccdc81, Ccn2, Cd302, Cd53, Cd74, Cdc73, Cfh, Chi3l1,
Cib1, Cldn10, Clic2, Cmbl, Cmc2, Nat8f5, Cmtm6, Colec12, Cpped1, Cpq, Cryab, Csf1r, Csgalnact2, Csrnp1, Cstb, Ctsh, Ctss, Ctsz, Cttnbp2nl, Cyb5r2, Cyp4f4, Cyp4v3, Dbp, Dclre1a, Ddt,
Dsel, Dusp5, Efemp1, Egfl6, Egln3, Eif2ak2, Emx2, Epb41l4b, Ephb1, Ercc6, Etl4, Eva1a, Ext1, F3, Fbxl14, Fcer1g, Fcgr2b, Fjx1, Fmr1, Fn1, Fnip1, Frmd5, Ftl1, Fuca1, Fundc1,
Fxyd1, Fxyd5, Gabpa, Gadd45b, Galm, Gas2, Gca, Gclm, Gfap, Gjb2, Gnpnat1, Golm1, Gorab, Gpatch4, Gpnmb, Gpr34, Gpx1, Grxcr1, Gsta1, Gstm4, Gstp1, Hebp2, Hey2, Hhatl, Hivep1,
Hook1, Hopx, Hspb1, Hspb8, Id4, Idi1, Ifi27, Ifitm3, Ift140, Igsf1, Il18, Irf9, Itgb2, Itgb3bp, Itih3, Itprid2, Kif1c, Kin, Klf10, Klhl4, Klk8, Kmt2a, Krcc1, Lamp2, Lap3,
Laptm5, Lats1, Lcat, Ldb2, Lgals1, Lgals3bp, Lgi4, Lime1, Lin54, LOC100360398, LOC100362543, LOC100365221, Zfp51, LOC100910973, LOC100912446, Sh3bgrl2, C18h18orf54, Fcgr2al1, Rbbp4, Akap19, Sec22c, Lrp4, Lyz2, Magt1, Manba,
Map7, Mapk11, Mapkapk3, Mcm4, Med7, Mfap3l, Mgst1, Mlc1, Mmgt2, Moxd1, Mphosph6, Msh3, Msl2, Mt2, Mtfp1, Nfe2l2, Nfkbia, Niban2, Nip7, Nipal2, Nol3, Npas2, Npc2, Nppa, Nqo1,
Nr4a1, Nt5e, Ntrk1, Nts, Orc5, P2ry12, Pamr1, Pax6, Pbld1, Pbx3, Pcdhb13, Pcdhb19, Pcdhb9, Pcgf5, Pde10a, Pdk1, Pdlim1, Pdpn, Peli2, Pes1, Pex11g, Pgd, Pgpep1, Phyhd1, Pip5k1b,
Pir, Pla2g4a, Plcxd3, Pld4, Plekhb1, Plgrkt, Pls1, Pmel, Pon2, Pou3f1, Ppig, Scgb1d4, Psmb8, Psme4, Ptk2b, Ptprj, Pusl1, Qdpr, Rab9b, Rarres2, Rasgrp3, Rassf4, Rbbp8, Rbm5, Rbms1,
Rcan2, Renbp, Rfx4, Larp4-ps1, Jhy, C13h1orf115, Fmnl2, Erbin, C11h21orf91, Wrn, Znf846, Rida, Rig1, Riiad1, Ripk2, Rnase4, Rnaset2, Rnf31, Rps6ka6, Rsrc1, RT1-A3, RT1-CE12, RT1-CE16, RT1-Da, RT1-M3-1,
RT1-N1, S100a10, S100a13, S100a16, S100a4, S100a6, Sall1, Sbp, Scaf4, Scd, Scgb1d2, Scgb2a1, Scly, Scn4b, Sdf2l1, Secisbp2, Semg1, Serping1, Sgk1, Shc4, Siglecf, Slc14a1, Slc16a7, Slc25a13, Slc66a3,
Smc2, Smpd4, Socs6, Spidr, Spock3, Srebf1, St3gal6, Sult1d1, Sun2, Tagln, Tfcp2l1, Tgfa, Tifa, Timp2, Tma16, Tmem119, Tmem144, Tmem176a, Tmem176b, Tmem192, Tnfrsf11b, Tnfsf12, Tnfsf13, Tnnc2, Tnxb,
Tp53bp2, Trem2, Tsc22d2, Tspo, Tut4, Tyrobp, Ube2l6, Ubxn8, Vim, Vkorc1l1, Vps37a, Wdr81, Wfs1, Xpa, Xpr1, Ythdf2, Zc3h6, Zcchc7, Zfp317, Zmym1

Down-regulated or lower (255):
Fads2, Kcnab2, Mal, Elp1, Adamts4, Ndn, Prdm4, Htr1a, Cirbp, Kiaa0319, Rgs4, Fstl5, Pigt, Psmg3, Cplx2, Ttr, Tacr3, Cyp26b1, Insyn1, Serinc5, Harbi1, Cyth1, Zfyve27, Frg1, Rab5c,
Eml2, Kcnd2, Lmo2, Ramp2, Ago2, Ugt8, HIST1H2BH, Unc5a, Prkaa2, Ptpro, Sox18, Myo5b, Hid1, Sestd1, Rnf25, Col4a1, Lpl, Sema3c, Rwdd4, Fbln2, Epn1, Chn2, Klk1c8, Cacng8, Fcsk,
Fscn1, Tspan2, Rab1b, Map2, Osbpl3, Slc6a9, Sgcb, Csrp2, F2r, Col4a5, Meg3, Cpne2, Igf2, Pacsin1, Calml4, Pcdh19, Gamt, Frem3, LOC100911596, Zfp365, Dcn, Adora1, Tra2a, Faim2, Fxyd6,
Thap3, Crlf1, Cstf3, Fat1, Cad, Pus7l, Nat10, Htatip2, Zfp462, Chrdl2, Aldh1b1, Arrb2, Matcap1, Hcrt, Tmem242, Lpcat1, Phospho1, Ddah1, Dnajb13, Cxcl12, Lingo1, Fcho1, Prep, Itga1, Slco1c1,
Ykt6, Nacc1, Nid1, Slc17a6, Nxf5, Rasd1, Rasgrf2, Dpysl4, Stk32c, Arpc4, Sh3bp5l, Fdxr, Dhrs1, Rras2, Glra2, Chrm3, Nup42, Ccnd2, Myom2, Mark1, Hhip, Ano6, Epha5, Coch, Plekhh1,
Pxmp4, Prkrip1, Ncam1, Dab2, Mpp1, Pafah1b1, Osbpl5, Lsm1, Synpr, Agrn, Cers5, Lsamp, Camk2n1, Ucn2, Cbarp, Slc7a5, Tfrc, Homer3, Cspg5, Ttc27, Cadm3, Gdf10, Stmn2, Col1a2, Cdv3,
Sema4f, Foxp4, Cldn11, Sh3bp4, Lamp5, Nup93, Nufip2, Vbp1, Castor2, B3gat2, Mis18a, Mafg, Spats2l, Jpt1, Dkc1, Banp, Cyp2j10, Ciao3, Cacna2d1, Syndig1, Kcnip2, Dynlt1, Neurod2, Mcam, Slitrk3,
Slc32a1, Bcl11b, Tm7sf2, Mzt2, Nrip3, Aamdc, Capn10, Pdpk1, Palm3, Adap1, Camk1g, Col5a3, Psd, Ccdc80, Evi5l, Slc7a14, Sobp, Emg1, Brinp1, Rbp1, Col4a2, Vapb, Mycl, LOC102551114, Zfp106,
Necab3, Slc25a52, Asphd1, Ptpa, Metrn, Pnma8b, Sprn, Scn2b, Stx1a, Tmco6, Ddx6, Pigx, Prom1, Rnf6, Ryr2, Kdm2b, Dact2, Dgkg, LOC100363351, Slc2a3, Fa2h, Igsf21, Mpzl1, Stmn4, Bok,
Ppp1r37, Syt11, Arhgef11, Dtwd1, Ccdc134, Hpcal4, Slc17a7, Fxyd7, Lsr, Sez6l2, Eeig2, Mycn, Rbm25, Plpp4, Hspa4, SETD8-PS1, Atxn7l3b, Borcs6, Kcnip4, Tmc4, Plekhh3, Slc19a2, Jun, Gria1, Usp33,
Rbp4, Ttc9b, Plcxd2, Ina, Uba5

Gene list: Rat hippocampus CA3 region 6 months vs 25 months GSE14724 aging:347
Study: GSE14724
